Gene set: BRD-K51791390_-666_MCF7_24.0_h_10.0_um
Species: Homo sapiens
Database: Harmonizome dataset LINCS L1000 CMAP Signatures of Differentially Expressed Genes for Small Molecules
Set type: small molecule perturbation
Association: gene-small molecule associations by differential expression of gene following small molecule perturbation
Measurement: gene expression by L1000 assay

Increased expression (101):
- 1060P11.3
- AAMDC (adipogenesis associated Mth938 domain containing)
- ABCC3 (ATP binding cassette subfamily C member 3)
- ADGRF5 (adhesion G protein-coupled receptor F5)
- AKAP12 (A-kinase anchoring protein 12)
- AKR1C3 (aldo-keto reductase family 1 member C3)
- ALDOC (aldolase, fructose-bisphosphate C)
- ATF3 (activating transcription factor 3)
- CAMK2N1 (calcium/calmodulin dependent protein kinase II inhibitor 1)
- CCN2 (cellular communication network factor 2)
- CD163 (CD163 molecule)
- CD55 (CD55 molecule (Cromer blood group))
- CDH11 (cadherin 11)
- CEACAM6 (CEA cell adhesion molecule 6)
- CES1 (carboxylesterase 1)
- CFD (complement factor D)
- CHGB (chromogranin B)
- CHI3L1 (chitinase 3 like 1)
- CLIC5 (CLIC family member 5)
- COL1A1 (collagen type I alpha 1 chain)
- COL1A2 (collagen type I alpha 2 chain)
- COL6A1 (collagen type VI alpha 1 chain)
- CP (ceruloplasmin)
- CTSC (cathepsin C)
- CXCL14 (C-X-C motif chemokine ligand 14)
- CXCR4 (C-X-C motif chemokine receptor 4)
- DCN (decorin)
- DDIT4 (DNA damage inducible transcript 4)
- DPYSL3 (dihydropyrimidinase like 3)
- DSP (desmoplakin)
- DUSP1 (dual specificity phosphatase 1)
- DUSP4 (dual specificity phosphatase 4)
- EPAS1 (endothelial PAS domain protein 1)
- ETS2 (ETS proto-oncogene 2, transcription factor)
- EZR (ezrin)
- F13A1 (coagulation factor XIII A chain)
- FABP4 (fatty acid binding protein 4)
- FEZ1 (fasciculation and elongation protein zeta 1)
- FN1 (fibronectin 1)
- FRZB (frizzled related protein)
- G0S2 (G0/G1 switch 2)
- GDF15 (growth differentiation factor 15)
- GLRX (glutaredoxin)
- HEY1 (hes related family bHLH transcription factor with YRPW motif 1)
- HMOX1 (heme oxygenase 1)
- HSD17B6 (hydroxysteroid 17-beta dehydrogenase 6)
- IER3 (immediate early response 3)
- IFI27 (interferon alpha inducible protein 27)
- IGFBP6 (insulin like growth factor binding protein 6)
- IGHM (immunoglobulin heavy constant mu)
- IL32 (interleukin 32)
- KRT7 (keratin 7)
- LAPTM4B (lysosomal protein transmembrane 4 beta)
- LIMCH1 (LIM and calponin homology domains 1)
- LMO3 (LIM domain only 3)
- MAN1A1 (mannosidase alpha class 1A member 1)
- MLLT11 (MLLT11 transcription factor 7 cofactor)
- MMD (monocyte to macrophage differentiation associated)
- MTSS1 (MTSS I-BAR domain containing 1)
- NDRG1 (N-myc downstream regulated 1)
- NPTX2 (neuronal pentraxin 2)
- NRCAM (neuronal cell adhesion molecule)
- OLFM4 (olfactomedin 4)
- P2RX5 (purinergic receptor P2X 5)
- PCK1 (phosphoenolpyruvate carboxykinase 1)
- PDGFRA (platelet derived growth factor receptor alpha)
- PEG10 (paternally expressed 10)
- PERP (p53 apoptosis effector related to PMP22)
- PLAU (plasminogen activator, urokinase)
- PLCB1 (phospholipase C beta 1)
- PLIN2 (perilipin 2)
- PLXND1 (plexin D1)
- PTX3 (pentraxin 3)
- RAPGEF5 (Rap guanine nucleotide exchange factor 5)
- RBP4 (retinol binding protein 4)
- RGS16 (regulator of G protein signaling 16)
- RNASE1 (ribonuclease A family member 1, pancreatic)
- RNF128 (ring finger protein 128)
- RPS6KA2 (ribosomal protein S6 kinase A2)
- S100A8 (S100 calcium binding protein A8)
- S100P (S100 calcium binding protein P)
- SAT1 (spermidine/spermine N1-acetyltransferase 1)
- SFRP4 (secreted frizzled related protein 4)
- SLC11A2 (solute carrier family 11 member 2)
- SLC2A6 (solute carrier family 2 member 6)
- SNAI2 (snail family transcriptional repressor 2)
- SORL1 (sortilin related receptor 1)
- SST (somatostatin)
- STMN2 (stathmin 2)
- SYNPO (synaptopodin)
- TFPI (tissue factor pathway inhibitor)
- THBS2 (thrombospondin 2)
- TMSB15A (thymosin beta 15A)
- TPP1 (tripeptidyl peptidase 1)
- TRD (T cell receptor delta locus)
- TRDV3 (T cell receptor delta variable 3)
- TRIM2 (tripartite motif containing 2)
- TSKU (tsukushi, small leucine rich proteoglycan)
- UBE2L6 (ubiquitin conjugating enzyme E2 L6)
- VSIG4 (V-set and immunoglobulin domain containing 4)
- VTCN1 (V-set domain containing T cell activation inhibitor 1)

Decreased expression (33):
- CCNA2 (cyclin A2)
- TOR1AIP1 (torsin 1A interacting protein 1)
- IL1RN (interleukin 1 receptor antagonist)
- TMEM47 (transmembrane protein 47)
- CLU (clusterin)
- TMED3 (transmembrane p24 trafficking protein 3)
- SACM1L (SAC1 like phosphatidylinositide phosphatase)
- BIRC5 (baculoviral IAP repeat containing 5)
- DDX3Y (DEAD-box helicase 3 Y-linked)
- LIG1 (DNA ligase 1)
- EIF1AY (eukaryotic translation initiation factor 1A Y-linked)
- CCL19 (C-C motif chemokine ligand 19)
- SFRP1 (secreted frizzled related protein 1)
- LUC7L3 (LUC7 like 3 pre-mRNA splicing factor)
- TSPYL5 (TSPY like 5)
- EXOSC4 (exosome component 4)
- SUV39H1 (SUV39H1 histone lysine methyltransferase)
- ENPP2 (ectonucleotide pyrophosphatase/phosphodiesterase 2)
- ATF5 (activating transcription factor 5)
- UGCG (UDP-glucose ceramide glucosyltransferase)
- MYCBP (MYC binding protein)
- SPOP (speckle type BTB/POZ protein)
- ICAM3 (intercellular adhesion molecule 3)
- NKTR (natural killer cell triggering receptor)
- PEBP1 (phosphatidylethanolamine binding protein 1)
- GTPBP8 (GTP binding protein 8)
- DMD (dystrophin)
- SELENOW (selenoprotein W)
- SNRNP25 (small nuclear ribonucleoprotein U11/U12 subunit 25)
- TESC (tescalcin)
- PPIF (peptidylprolyl isomerase F)
- GPER1 (G protein-coupled estrogen receptor 1)
- CDC25A (cell division cycle 25A)
